BRD-K45033733_-666_MCF7_6.0_h_10.0_um
Homo sapiens, Harmonizome dataset LINCS L1000 CMAP Signatures of Differentially Expressed Genes for Small Molecules

Set type: small molecule perturbation
Association: gene-small molecule associations by differential expression of gene following small molecule perturbation
Measurement: gene expression by L1000 assay

Increased expression (17):
1060P11.3, ADH1B, CFD, CLCA4, CLEC10A, CPA3, CPB1, CYBB, FBLN1, FGL2, GJA1, H2BC5, HLA-DQB1, PALMD, RGS2, SERPINF1, TRD

Decreased expression (3):
SEL1L3, LXN, IL6ST
